Organism: Homo sapiens
Source: Enrichr library Sciplex Drug Perturbation Signatures 2025
Set type: genes differentially expressed after treatment with a drug or compound
Resource: https://jaspar.elixir.no/

Up-regulated or higher (500):
HMG20A, DCLK2, LPIN1, PTPN23, AKR1C1, NOVA1, PBX1, PNPT1, TOMM40, SCD5, ASXL2, CD63, RARB, ARID1A, MED14, TMOD3, TTC23, ITGAV, PRPF8, NFIB, HABP4, GSTCD, SLC39A11, HSP90B1, HECW1,
ITGB1, PRMT7, SCD, PRRC2B, CDK5RAP2, GGCX, RPE, CADM2, PRKDC, CRTAP, USP37, DHX15, NUP54, ARHGDIA, CENPE, HECTD1, ERGIC2, BLTP3A, HACD2, USP8, VDAC1, OSBPL8, AFG2A, FBXO16, PRPF38B,
RRP15, NCAPD2, SLC35F2, SMYD3, CCDC14, ACAD10, UBL4A, HSP90AA1, KRT19, COL5A2, EYA4, KNL1, ELOVL5, NQO1, SAMHD1, OXR1, NIPSNAP1, DAG1, RANBP2, ANP32A, UBE2N, POLR2A, BOD1L1, SHMT2, RDX,
CENPF, ATXN10, POLR2L, SMURF2, DNMT1, SF1, UBE2V2, HSPA8, DNAJC7, PLCH1, CCDC47, GPR39, KATNBL1, AZIN1, TGFBI, TNFAIP8, DNAJC1, PKN2, TOP1, CMTM7, KIF16B, ACBD6, GIGYF2, KIF1B, CEP55,
RPUSD3, SLPI, HSPA5, PLAGL1, ERC1, CLPTM1, UBE4B, BFAR, C1S, NEDD8, KRT81, MIA2, TYK2, SMAD5, FANCL, WWOX, SLC7A5, NHS, CEP97, BRCC3, ALDH3A1, MRPL45, GRAMD1B, ZNF367, ATP2B1,
AFF1, DIP2A, MGST2, AGAP1, GSR, TMSB10, TLE4, ZCCHC7, RBM22, RPS15, CALM1, INO80D, KPNA4, TCERG1, LRIF1, POLR2E, DHFR, VPS72, TGM2, HORMAD1, PTP4A1, PRR11, HPS5, KIF20B, TUSC3,
TFPI2, IPO9, BASP1, PER2, MRPL20, CMIP, NRDC, PPP3CB, ALDH7A1, PCNX2, WASHC5, NUMA1, SMOX, TOP2A, SUMO2, ARHGEF12, TCP1, RETREG3, STIP1, BCAP31, YWHAB, SLC2A3, RPS23, TM4SF1, APMAP,
PTRH2, RPS2, MINDY2, IP6K2, SUGP2, ARHGAP24, NDUFS1, PDE4B, CPA6, TCF3, SPG11, RTTN, TTC39C, RCAN2, NDUFA10, HSD17B12, CALU, EFR3A, DBI, PYGB, LGALS1, SH3RF2, RAPGEF1, CYBC1, AFDN,
DMPK, KLF12, UTY, RPAIN, MARCKS, KYAT1, ABCC1, ZBTB7A, GCLM, FANCI, CAPZA1, SLC25A12, NOL8, S100A6, PRRC2C, UGDH, CTPS1, NEO1, HMOX1, KCTD1, ZNF644, SET, PHB2, SCARA5, MYO1E,
NDUFB10, SNX19, KMT2A, CEP152, TPM2, TUBB4B, RSL1D1, TMEM258, SNRPB, EPRS1, DST, GPATCH4, TRIP12, PLK1, ZFP30, IQGAP1, SOS1, EVA1C, FXR1, FBXW11, OTUB1, CENPP, KIAA0586, CCDC138, TRPC4AP,
ANKAR, ESYT1, HNRNPUL1, SEC22A, THADA, MICAL3, RPS27L, LDHA, EIF3H, PI4KA, DIAPH2, UVRAG, POLR3A, PRDX1, ANXA1, TMEM87A, RNF13, PDE4D, SLC1A5, ATRAID, PPP1CC, RPL29, ZFP36L2, STRN3, MYLK,
SLC25A3, SFTPA2, EIF2S1, NOPCHAP1, SAMD1, PDE10A, ITGB3BP, IL6ST, SLC9D1, ANXA2, ATP6AP2, LARP1, CPLX2, GTSE1, TTC7B, FTL, CKAP4, DEPDC1B, LAPTM4A, CTCF, RPS6, C2CD3, TXNRD1, FTH1, CD151,
TENT2, NEDD4L, CEP128, TTK, DENND5B, KRT7, PFN1, N4BP2L2, CUEDC1, CAVIN1, VPS13A, ADGRV1, SMAD2, RPL32, YWHAZ, RPLP1, TECPR1, KCNN4, ATG13, MYEOV, TTC28, PHACTR4, TMTC3, ARHGAP21, MOB1A,
RNF217, BMP6, POTEF, ST3GAL1, YWHAE, NFIA, IFT43, PPM1G, LOC112694756, AKR1B10, UBE2I, TTLL10, PSMD14, ADGRG6, GPS2, MSL2, EIF4B, PCYOX1, NEIL3, FKBP1A, UBR3, KPNA6, INTS6, PARP4, GLG1,
ADAT1, PDIA6, FKBP4, EXOC4, FOXA2, GNS, AKR1C2, SLC12A2, MPRIP, DHCR7, NUP160, FADS2, OSBPL1A, NUDC, MAP7, ALCAM, IARS1, FBXO11, ATRX, CNOT6L, CEACAM6, ACSL3, ASAP1, ZC3H13, DDX17,
LTA4H, APRT, SQLE, ECT2, EIF4G2, SFT2D2, CERT1, COP1, PBX3, PRC1, PARP1, KRT18, ENOX2, CHID1, UBE3A, SNX17, BRIP1, MAP2K1, SRBD1, COPB2, TGOLN2, TASOR2, TFRC, CCDC32, VAPB,
NSMAF, H1-3, RNPS1, DDX54, HAGH, SPSB1, GPX2, SLC4A2, PIK3C2A, UBAC2, MKI67, NT5C3A, PKP4, AHCYL1, ASPH, CLN6, TAPBP, TAF1B, MGST1, TNFRSF1A, DBF4B, MUC5AC, CLTC, MSH2, CPPED1,
PARPBP, SPG7, SETD5, PRDX4, GPBP1L1, CDCA5, PKM, COXFA4, IDE, PTGS2, TLR6, GAPDH, RRBP1, AKR1C3, C1QBP, UGGT2, RBL1, SFXN1, DHDDS, USP7, RSRC1, TMPO, ACTR2, CYTH2, UGP2,
EZH2, DIAPH3, UBA2, AGR2, SF3B3, SLC2A13, TRAPPC1, M6PR, IFFO2, ZMYND8, S100A10, PTOV1, SYPL1, MED13L, G3BP1, FLNB, TPM4, RPS19, ATP5PD, PPP2R2C, EXOC6, NCOA3, CCNI, MAFK, POLD3,
PLXND1, SCLT1, BCAT2, NKAP, UBE2M, KIF14, ZNF680, NCOA7, GPR108, RAB10, COX5B, KMT2C, WNK1, TKT, DEGS1, IGSF1, TPI1, KRT8, MMS22L, KIF18B, WDR62, LMTK2, SSR2, IRF2BP2, NOP56

Down-regulated or lower (500):
ZNF532, RBM39, KLF13, TMEM41B, WDPCP, CAPNS1, ZBTB20, PATJ, NFE2L2, OGT, PUDP, DNAAF9, AP3B1, JMJD1C, INF2, MAP3K14, PILRB, ATP8B1, CDC42SE2, PLEKHM1, RPL37, SEPTIN11, NSD1, RPL15, SLC38A2,
ARSD, GALNT1, MAP1B, FSTL4, PARD3B, HEATR1, HERC1, PPP2R2A, SLC20A2, AKT2, PTPRJ, TJP1, MELTF, LCLAT1, LIMD1, SENP6, CTSD, P4HB, MYO6, PSEN1, PPP1R13B, MRPL42, IGF2BP1, ESYT2, SMIM44,
TCF12, SND1, ARID1B, GPD2, HP1BP3, TANC1, LITAF, MAP2K2, METTL16, RBM6, CRADD, PLAUR, CLCN3, WWC1, ARHGAP12, DOCK5, CDON, IGSF11, KYNU, SIPA1L3, SLC7A11, FNDC3A, DIS3L2, EGFR, VRK3,
GOLPH3L, LARP1B, PERP, AFF4, UBE2R2, NR2F6, BMPR2, RPS16, TBL1XR1, CDC42BPA, DSG2, DNM1, SHANK2, RALGAPA2, RPS27, AHNAK2, DDX19A, MEGF9, NCKAP1, CSNK2A2, PM20D1, NRP1, AP2S1, RHPN2, LRRFIP2,
BTRC, ARFGEF1, RPS17, TFPI, P3H2, NR3C1, APP, BNIP2, LUC7L, ABL2, TTC7A, ETF1, LGALS12, PHYKPL, FMN1, AGFG1, NPAS2, VSIG10, DNMT3A, KLHDC10, KANK1, GPATCH2L, METTL2B, GNPDA1, EIF2AK4,
ANKRD28, FBXO17, ARHGEF3, STAT1, NBEAL1, DOCK9, LLGL2, SQSTM1, KIAA0319, DMXL2, DIPK1A, GLS2, PDIA4, RASAL2, USP3, EXT2, LTBP1, TAOK3, URI1, MIA3, RNF10, PLCB1, NOL10, THSD4, EPS8,
USP32, STXBP5, PDXK, SLC22A3, PTPRM, NMT1, ANK3, NFAT5, TAF2, PILRA, CNTNAP3, FGA, PHKB, KSR1, WDR35, PTGES2, PTPRG, UST, DOCK4, ATP9A, GNB1, FBXW8, TNRC6B, ACTN1, FAM168B,
HSDL2, PIAS1, ABCC3, GALK2, UEVLD, SEPTIN7, GRB10, ERBB3, FHIT, NBAS, LIMS1, DHX32, CMTM8, PCCA, REEP3, ARHGEF28, PRKAA1, MTUS1, NBEA, PPP4R1, SH2B1, CLASP2, PPP2R5E, DYRK1A, GATAD2B,
TMEM117, ARID2, MYO9B, SEC23A, TRAPPC9, LIMCH1, SPATS2, QRICH1, RPSA, RCC1L, HKDC1, FILIP1, CHD9, KDM2A, PAWR, AUTS2, MBTD1, KIFBP, KMT2E, TBCE, ADAM17, KCNT2, UBXN2A, ATE1, MCU,
NSFL1C, EZR, ALDH3B1, VDAC2, PTK2, OPHN1, FCHSD2, CYP3A5, IFT88, ENO1, BLTP2, FGFR1, TBL1X, LPP, AAGAB, TTBK2, SLC23A1, BRD4, ADAMTS10, GPATCH8, PCED1B, JUP, FAM222B, GFPT1, ITPRIPL2,
MARF1, ESF1, P3H4, ZFHX3, SEMA3C, TMED10, TTC3, PSME4, GRAMD1A, ELOF1, AVPI1, KATNIP, ATXN2, LARGE1, CNTNAP3B, RAB3IP, UGGT1, CACNA1D, RPL38, ZSCAN5A, SRGAP1, BICC1, SESTD1, NF1, HIP1,
MYO9A, NDUFAF6, PDZD8, CASTOR2, ANAPC5, PSME3IP1, ERRFI1, PAPPA, R3HDM2, BSG, RAPH1, COG7, PPIG, ANKRD11, EFNA5, TPM1, NCOA2, SHLD2, TSG101, CP, RSBN1L, VKORC1L1, RAB11FIP3, WDR20, CUX1,
UBE2E2, NSD3, FMNL2, CUL5, ARF4, SFXN5, ENAH, BAIAP2L1, FOXO1, ATP1B1, ABCC4, SNX13, STIL, CA12, IMMP2L, MRPL13, NRG1, FLNA, COMMD10, ARIH1, SCAI, RNF43, PLEKHA5, PTGR1, STAM2,
CLIP2, UACA, GLIS3, RNF115, TXN2, ERC2, SYT1, FAM107B, LPGAT1, FEZ2, SLC22A23, NTN4, LDLRAD3, PHF21A, MON2, NDFIP1, CHKA, FANCC, BCAS3, MAPK1IP1L, HNRNPL, MSN, CCDC88A, SUCLG2, TNRC18,
RTN3, POM121, TRPM7, NECTIN2, NCOR2, FKBP15, UNK, GNG12, IL18, UIMC1, KANSL1, CNTN1, SERPINE1, USP22, PPP6R3, BTBD7, VIRMA, ATAD2B, NARS1, DENND4A, ST6GAL2, DNAJA1, PCDH9, PDIA5, PICALM,
SGMS1, DGUOK, TBC1D9B, IGF2BP2, ZFAND3, SHISA5, CD81, TMCC1, COASY, ARL6IP1, GPCPD1, CNOT2, C2CD5, PPP2R5C, STOX2, HGSNAT, FOXK2, TNPO1, ROBO1, FBXL20, SPNS1, DIAPH1, MAVS, NCOA6, CDK8,
TTC6, ASH1L, NRIP1, PDE7B, CD99L2, NPM1, AGO2, HIPK2, TPD52, LONP2, ATRN, DYNC1LI2, MKLN1, ANKRD17, IGF1R, DYM, INPP4B, PIBF1, MECP2, AKAP13, ATOSA, VPS13C, SLC35F3, DCAF6, ZNF43,
VPS53, CLU, HIBADH, POLA1, CRK, SLC25A21, FYCO1, TNS3, GALNT10, FUT8, BCAR3, RPS5, CDKAL1, SEZ6L2, RBPMS, NCOA1, PTEN, RBM15, NUP210, THRB, DAPK1, LHFPL2, MTCL1, FER, GULP1,
RAD9A, BICDL1, EIF3K, CSNK1A1, CRTC3, PTPRF, AHI1, FARP1, PLD3, ELMO1, SHTN1, SHPRH, PIK3C2B, EHBP1, ZFYVE9, EFTUD2, LRRFIP1, VCAN, BLVRB, ZBTB35, DENND4C, ARHGAP26, SUZ12, VPS26C, DNM2,
SCRN1, COBL, HNRNPD, TACC1, STK24, SYAP1, APPBP2, GALM, SERINC5, FOXP1, FGD6, STARD7, CMTM4, RSF1, ATXN3, DGKD, RASA2, LTBR, CYB5B, XRN1, PTPN14, GPHN, NGLY1, MARK3, FBXO22

Set: A549 KW-2449 100NM 24H
